Organism: Homo sapiens
Source: Harmonizome dataset CMAP Signatures of Differentially Expressed Genes for Small Molecules
Set type: small molecule perturbation
Association: gene-small molecule associations by differential expression of gene following small molecule perturbation
Measurement: gene expression by microarray

Increased expression (100):
TNFRSF11B, CDK6, PPP1R15A, ADGRG1, TMPRSS2, SERHL2, TBX5, SECTM1, DCAF4, ABCB9, MYL10, IGHD, BMERB1, IRS2, SV2C, KIAA0319L, MAGIX, SNX1, ZNF76, GH1, KLHL24, OR2B6, RXRB, MRTFA, KMT2A,
HMOX1, WDTC1, RFC1, GREB1, MTSS2, COL1A1, NIPSNAP3B, MAFF, VCL, PTPN1, STARD3, MT3, SPOCK3, NDUFAF5, PAX7, CACNB1, TNNT3, IL9R, EGR1, ALOX15, FN1, GAL3ST4, CABP2, CLSTN3, TCF25,
ACOT11, XRCC6, TIMP3, MT1F, ANKH, TLR2, SYNE1, RMND5A, FADS3, SOX2, PRSS53, KCTD7, CEP41, ATP2B3, NPIPB15, CRYGC, SPAG6, ACRV1, AQP3, PRB1, ITPR1, DPP6, KDM8, TBX1, PIP5K1A,
MALL, MRPS12, PRKAA2, KCNMA1, IQSEC2, PRMT8, CEACAM1, MYL4, ZNF280A, LIME1, C11orf21, GABARAPL1, SLC6A9, E2F5, ADAM8, ATN1, CEMIP, ARMCX4, VPS41, N4BP2L1, DUSP4, CGA, EGFR, ISG20, NUPR1

Decreased expression (99):
- ABHD18 (abhydrolase domain containing 18)
- ACTL8 (actin like 8)
- ALDH1B1 (aldehyde dehydrogenase 1 family member B1)
- ARL15 (ARF like GTPase 15)
- ARRB1 (arrestin beta 1)
- C5 (complement C5)
- C8ORF60
- CA5BP1 (carbonic anhydrase 5B pseudogene 1)
- CAPN5 (calpain 5)
- CBX8 (chromobox 8)
- CCNE2 (cyclin E2)
- CEP97 (centrosomal protein 97)
- CHML (CHM like Rab escort protein)
- CIDEC (cell death inducing DFFA like effector c)
- CLN6 (CLN6 transmembrane ER protein)
- CLPB (ClpB family mitochondrial disaggregase)
- CWC25 (CWC25 spliceosome associated protein)
- CWF19L1 (CWF19 like cell cycle control factor 1)
- DUSP2 (dual specificity phosphatase 2)
- EFNA3 (ephrin A3)
- ERN2 (endoplasmic reticulum to nucleus signaling 2)
- FAAP24 (FA core complex associated protein 24)
- FANCC (FA complementation group C)
- FBXL6 (F-box and leucine rich repeat protein 6)
- FGD1 (FYVE, RhoGEF and PH domain containing 1)
- FLJ11710
- FOXRED2 (FAD dependent oxidoreductase domain containing 2)
- GLB1L2 (galactosidase beta 1 like 2)
- GLRA1 (glycine receptor alpha 1)
- GMPR (guanosine monophosphate reductase)
- GPALPP1 (GPALPP motifs containing 1)
- GPX2 (glutathione peroxidase 2)
- GTF2A1 (general transcription factor IIA subunit 1)
- GTF2I (general transcription factor IIi)
- GTF3C5 (general transcription factor IIIC subunit 5)
- H2AC13 (H2A clustered histone 13)
- H3C6 (H3 clustered histone 6)
- H4C3 (H4 clustered histone 3)
- H4C4 (H4 clustered histone 4)
- HP1BP3 (heterochromatin protein 1 binding protein 3)
- HS3ST3A1 (heparan sulfate-glucosamine 3-sulfotransferase 3A1)
- IFT81 (intraflagellar transport 81)
- IL15RA (interleukin 15 receptor subunit alpha)
- KCNK12 (potassium two pore domain channel subfamily K member 12)
- KCTD20 (potassium channel tetramerization domain containing 20)
- LINC00597 (long independently transcribed non-coding RNA 597)
- LOC100286895 (cell division cycle 27 homolog pseudogene)
- MAB21L4 (mab-21 like 4)
- MACF1 (microtubule actin crosslinking factor 1)
- MAP3K1 (mitogen-activated protein kinase kinase kinase 1)
- MAPKBP1 (mitogen-activated protein kinase binding protein 1)
- MED15 (mediator complex subunit 15)
- MGC12488
- MIA2 (MIA SH3 domain ER export factor 2)
- MMD (monocyte to macrophage differentiation associated)
- MRM1 (mitochondrial rRNA methyltransferase 1)
- MRPL41 (mitochondrial ribosomal protein L41)
- MRPS18C (mitochondrial ribosomal protein S18C)
- MTERF1 (mitochondrial transcription termination factor 1)
- MTRF1 (mitochondrial translation release factor 1)
- NPFFR1 (neuropeptide FF receptor 1)
- NT5C (5', 3'-nucleotidase, cytosolic)
- OGFRL1 (opioid growth factor receptor like 1)
- PCDHB13 (protocadherin beta 13)
- PCOTH (prostate and testis expressed opposite C1QTNF9B and MIPEP)
- PDE8B (phosphodiesterase 8B)
- PER3 (period circadian regulator 3)
- PHC1 (polyhomeotic homolog 1)
- PIGH (phosphatidylinositol glycan anchor biosynthesis class H)
- PLCB3 (phospholipase C beta 3)
- PLD2 (phospholipase D2)
- POLH (DNA polymerase eta)
- POMT2 (protein O-mannosyltransferase 2)
- PRKCE (protein kinase C epsilon)
- PRODH (proline dehydrogenase 1)
- PRR4 (proline rich 4)
- RAB28 (RAB28, member RAS oncogene family)
- RAB3D (RAB3D, member RAS oncogene family)
- RNF170 (ring finger protein 170)
- RNF2 (ring finger protein 2)
- SEMA4D (semaphorin 4D)
- SGTA (small glutamine rich tetratricopeptide repeat co-chaperone alpha)
- SKI (SKI proto-oncogene)
- SLC44A1 (solute carrier family 44 member 1)
- SLC6A14 (solute carrier family 6 member 14)
- SNAPC2 (small nuclear RNA activating complex polypeptide 2)
- SPRYD7 (SPRY domain containing 7)
- TAF4B (TATA-box binding protein associated factor 4b)
- TAOK1 (TAO kinase 1)
- TESC (tescalcin)
- TET3 (tet methylcytosine dioxygenase 3)
- TIMM17B (translocase of inner mitochondrial membrane 17B)
- TIMM50 (translocase of inner mitochondrial membrane 50)
- TMA16 (translation machinery associated 16 homolog)
- TMEM242 (transmembrane protein 242)
- TMEM39B (transmembrane protein 39B)
- TRPV6 (transient receptor potential cation channel subfamily V member 6)
- VGF (VGF nerve growth factor inducible)
- ZNF492 (zinc finger protein 492)

Set: trifluoperazine-5442
